Gene set: CRCGN013_HEPG2_24H:G24
Species: Homo sapiens
Database: Harmonizome dataset Carcinogenome Chemical Perturbation Carcinogenicity Signatures
Description: piperonyl-butoxide 1.25 um perturbation at 24 h in HEPG2 (Carcinogenome)
Set type: small molecule perturbation
Association: gene-small molecule perturbation associations by differential expression of gene following small molecule perturbation
Measurement: gene expression by L1000 assay

Increased expression (17):
PPARG, SSBP2, CHMP6, TBP, RRS1, HLA-DMA, HLA-DRA, IKBKE, LCN2, GATM, CLPX, PNKP, GPATCH8, IGLL1, NUDT9, ABCC5, SERPINE2

Decreased expression (23):
- CHMP4B (charged multivesicular body protein 4B)
- SLC7A5 (solute carrier family 7 member 5)
- LDHD (lactate dehydrogenase D)
- HSD17B11 (hydroxysteroid 17-beta dehydrogenase 11)
- HERPUD1 (homocysteine inducible ER protein with ubiquitin like domain 1)
- CCNB1 (cyclin B1)
- ST6GALNAC2 (ST6 N-acetylgalactosaminide alpha-2,6-sialyltransferase 2)
- PPP2R3C (protein phosphatase 2 regulatory subunit B''gamma)
- PCNA (proliferating cell nuclear antigen)
- GNAS (GNAS complex locus)
- NT5DC2 (5'-nucleotidase domain containing 2)
- CASP7 (caspase 7)
- CNDP2 (carnosine dipeptidase 2)
- EIF5 (eukaryotic translation initiation factor 5)
- IARS2 (isoleucyl-tRNA synthetase 2, mitochondrial)
- ITGB1BP1 (integrin subunit beta 1 binding protein 1)
- CDC20 (cell division cycle 20)
- WASHC4 (WASH complex subunit 4)
- FASTKD5 (FASTK mitochondrial RNA regulator 5)
- FKBP3 (FKBP prolyl isomerase 3)
- KIF3C (kinesin family member 3C)
- MSX1 (msh homeobox 1)
- JMJD1C (jumonji domain containing 1C)
